# BRD-A07000685_HYDROCORTISONE HEMISUCCINATE_HCC515_6.0_h_10.0_um

Organism: Homo sapiens
Source: Harmonizome dataset LINCS L1000 CMAP Signatures of Differentially Expressed Genes for Small Molecules
Set type: small molecule perturbation
Association: gene-small molecule associations by differential expression of gene following small molecule perturbation
Measurement: gene expression by L1000 assay

Increased expression (90):
- 1060P11.3
- ACSL1 (acyl-CoA synthetase long chain family member 1)
- ACSL5 (acyl-CoA synthetase long chain family member 5)
- ADA2 (adenosine deaminase 2)
- ADH1B (alcohol dehydrogenase 1B (class I), beta polypeptide)
- BCL6 (BCL6 transcription repressor)
- BID (BH3 interacting domain death agonist)
- C3 (complement C3)
- CD14 (CD14 molecule)
- CD163 (CD163 molecule)
- CD36 (CD36 molecule (CD36 blood group))
- CD93 (CD93 molecule)
- CEBPD (CCAAT enhancer binding protein delta)
- CFB (complement factor B)
- CHST15 (carbohydrate sulfotransferase 15)
- CIAPIN1 (cytokine induced apoptosis inhibitor 1)
- COL1A2 (collagen type I alpha 2 chain)
- CP (ceruloplasmin)
- CPM (carboxypeptidase M)
- CRABP2 (cellular retinoic acid binding protein 2)
- CSTA (cystatin A)
- CYBB (cytochrome b-245 beta chain)
- CYP4B1 (cytochrome P450 family 4 subfamily B member 1)
- DEPP1 (DEPP autophagy regulator 1)
- DPYD (dihydropyrimidine dehydrogenase)
- DUSP1 (dual specificity phosphatase 1)
- EIF5A (eukaryotic translation initiation factor 5A)
- EPHX1 (epoxide hydrolase 1)
- F3 (coagulation factor III, tissue factor)
- FCER1G (Fc epsilon receptor Ig)
- FKBP5 (FKBP prolyl isomerase 5)
- FOSB (FosB proto-oncogene, AP-1 transcription factor subunit)
- FPR1 (formyl peptide receptor 1)
- GADD45B (growth arrest and DNA damage inducible beta)
- GLUL (glutamate-ammonia ligase)
- GSDMB (gasdermin B)
- IFITM1 (interferon induced transmembrane protein 1)
- IFITM3 (interferon induced transmembrane protein 3)
- IRS2 (insulin receptor substrate 2)
- KLF4 (KLF transcription factor 4)
- KLF9 (KLF transcription factor 9)
- KRT5 (keratin 5)
- LCN2 (lipocalin 2)
- LTF (lactotransferrin)
- MAOA (monoamine oxidase A)
- MLPH (melanophilin)
- MME (membrane metalloendopeptidase)
- MMP7 (matrix metallopeptidase 7)
- MMP9 (matrix metallopeptidase 9)
- MS4A4A (membrane spanning 4-domains A4A)
- MT1E (metallothionein 1E)
- MT1F (metallothionein 1F)
- MT1G (metallothionein 1G)
- MT1H (metallothionein 1H)
- MT1HL1 (metallothionein 1H like 1)
- MT1M (metallothionein 1M)
- MT1X (metallothionein 1X)
- MT2A (metallothionein 2A)
- MUC1 (mucin 1, cell surface associated)
- NFKBIA (NFKB inhibitor alpha)
- NOL3 (nucleolar protein 3)
- NUPR1 (nuclear protein 1, transcriptional regulator)
- PDZK1IP1 (PDZK1 interacting protein 1)
- PELI1 (pellino E3 ubiquitin protein ligase 1)
- PSMF1 (proteasome inhibitor subunit 1)
- PXDN (peroxidasin)
- RGCC (regulator of cell cycle)
- RGS1 (regulator of G protein signaling 1)
- RPS6KA2 (ribosomal protein S6 kinase A2)
- S100A10 (S100 calcium binding protein A10)
- S100A8 (S100 calcium binding protein A8)
- S100A9 (S100 calcium binding protein A9)
- SAT1 (spermidine/spermine N1-acetyltransferase 1)
- SCNN1A (sodium channel epithelial 1 subunit alpha)
- SCPEP1 (serine carboxypeptidase 1)
- SERPINA1 (serpin family A member 1)
- SERPINF1 (serpin family F member 1)
- SGK1 (serum/glucocorticoid regulated kinase 1)
- SLC1A1 (solute carrier family 1 member 1)
- SLC5A6 (solute carrier family 5 member 6)
- SLPI (secretory leukocyte peptidase inhibitor)
- SNCA (synuclein alpha)
- SYBU (syntabulin)
- TLR4 (toll like receptor 4)
- TMSB15A (thymosin beta 15A)
- TNNT1 (troponin T1, slow skeletal type)
- TSC22D3 (TSC22 domain family member 3)
- TXNIP (thioredoxin interacting protein)
- ZBTB16 (zinc finger and BTB domain containing 16)
- ZFP36 (ZFP36 zinc finger CCCH-type)

Decreased expression (65):
- SYT11 (synaptotagmin 11)
- MAF (MAF bZIP transcription factor)
- PLAGL1 (PLAG1 like zinc finger 1)
- OAS1 (2'-5'-oligoadenylate synthetase 1)
- CAMK2N1 (calcium/calmodulin dependent protein kinase II inhibitor 1)
- PPIF (peptidylprolyl isomerase F)
- NAV3 (neuron navigator 3)
- CXCL3 (C-X-C motif chemokine ligand 3)
- TNFAIP6 (TNF alpha induced protein 6)
- CXCL8 (C-X-C motif chemokine ligand 8)
- AKR1C2 (aldo-keto reductase family 1 member C2)
- PRSS2 (serine protease 2)
- COLGALT2 (collagen beta(1-O)galactosyltransferase 2)
- SERPINE2 (serpin family E member 2)
- LIMA1 (LIM domain and actin binding 1)
- FGFR3 (fibroblast growth factor receptor 3)
- CADM1 (cell adhesion molecule 1)
- MORC4 (MORC family CW-type zinc finger 4)
- HEPH (hephaestin)
- DUSP3 (dual specificity phosphatase 3)
- ITM2A (integral membrane protein 2A)
- IL6ST (interleukin 6 cytokine family signal transducer)
- COL14A1 (collagen type XIV alpha 1 chain)
- CREM (cAMP responsive element modulator)
- F2RL1 (F2R like trypsin receptor 1)
- ARMCX6 (armadillo repeat containing X-linked 6)
- DNAJC12 (DnaJ heat shock protein family (Hsp40) member C12)
- PTPRZ1 (protein tyrosine phosphatase receptor type Z1)
- DLK1 (delta like non-canonical Notch ligand 1)
- FZD7 (frizzled class receptor 7)
- ITGAV (integrin subunit alpha V)
- MCOLN1 (mucolipin TRP cation channel 1)
- HES1 (hes family bHLH transcription factor 1)
- MAP7 (microtubule associated protein 7)
- LRRN3 (leucine rich repeat neuronal 3)
- SPATS2L (spermatogenesis associated serine rich 2 like)
- TFF3 (trefoil factor 3)
- FOLR1 (folate receptor alpha)
- WSB1 (WD repeat and SOCS box containing 1)
- SMAD3 (SMAD family member 3)
- CXCL1 (C-X-C motif chemokine ligand 1)
- SYNJ2 (synaptojanin 2)
- ADD3 (adducin 3)
- NTRK2 (neurotrophic receptor tyrosine kinase 2)
- DST (dystonin)
- ACKR3 (atypical chemokine receptor 3)
- PHLDA1 (pleckstrin homology like domain family A member 1)
- TENT5A (terminal nucleotidyltransferase 5A)
- HSPA1A (heat shock protein family A (Hsp70) member 1A)
- SOX9 (SRY-box transcription factor 9)
- AGT (angiotensinogen)
- IER3 (immediate early response 3)
- RELB (RELB proto-oncogene, NF-kB subunit)
- NGRN (neugrin, neurite outgrowth associated)
- GSTA4 (glutathione S-transferase alpha 4)
- HMGCS2 (3-hydroxy-3-methylglutaryl-CoA synthase 2)
- CD58 (CD58 molecule)
- ARL4C (ARF like GTPase 4C)
- GCH1 (GTP cyclohydrolase 1)
- NIBAN1 (niban apoptosis regulator 1)
- RPS27L (ribosomal protein S27 like)
- SORL1 (sortilin related receptor 1)
- NPAS2 (neuronal PAS domain protein 2)
- DUSP10 (dual specificity phosphatase 10)
- TCN1 (transcobalamin 1)
